GSE147876,GSE147877 4 V 5 ENZALUTAMIDE HUMAN
Homo sapiens, Enrichr library RummaGEO DrugPerturbations 2025

Study: GSE147876, GSE147877
Set type: genes differentially expressed after treatment with a drug or compound
Resource: https://rummageo.com/

Up-regulated or higher (745):
AAK1, ABCC1, ABHD2, ABI2, ABLIM1, ACADM, ACBD3, ACSL3, ACSM3, ACTR3, ADAMTS3, ADAT1, ADCY8, ADRB2, AFDN, AFF3, AHCTF1, AKAP1, AKR1B10, ALDH7A1, ANKH, ANLN, AQR, ARFGEF3, ARHGAP30,
ARHGEF26, ARHGEF39, ARL3, ARL8B, ARSG, ASCC3, ASH1L, ASPM, ASPNAT, ATAD2, ATAD5, ATMIN, ATP2A2, AUP1, B2M, B3GALNT2, B4GALT1, BBS10, BBX, BCHE, BDP1, BEND4, BMAL2, BRAF, BRCA1,
BRI3BP, BRIP1, BTAF1, BTG1, BUB3, C1orf116, C1orf21, CACYBP, CADM2, CAMK2D, CAMKK2, CANX, CASP8AP2, CBFB, CBX5, CCDC15, CCDC18, CCDC74B, CCNC, CCP110, CD47, CDC25A, CDC27, CDC42BPA, CDC42EP3,
CDC42SE2, CDC6, CDC7, CDCP1, CDK1, CDK2, CDYL2, CENPF, CENPL, CENPN, CEP152, CEP170, CEP20, CEP295, CEP43, CEP57, CERS6, CGGBP1, CHORDC1, CHPT1, CHRDL1, CHRNA2, CHTOP, CIP2A, CKMT1A,
CKMT1B, CKS1B, CLDND1, CLSPN, CMAS, CMC2, CNIH4, CNTLN, CNTNAP3, COL12A1, COQ2, CPAP, CPSF7, CREB1, CREB3L4, CREBZF, CROT, CSE1L, CSGALNACT2, CSNK2A2, CSPG5, CSPP1, CTDSPL2, CUX2, DAD1,
DAND5, DARS2, DBF4, DCAF1, DCAF6, DCBLD1, DCK, DCLRE1B, DCP1A, DDIAS, DDX11, DDX55, DEGS1, DEK, DHDDS, DHODH, DHX15, DIPK2A, DLX1, DMAP1, DMTF1, DNA2, DNAH14, DNAH5, DNM1L,
DOCK5, DSC3, DSEL, DSN1, DTL, DUSP4, E2F7, E2F8, EBF3, ECHDC1, EDEM3, EFNA5, EFNB2, EGFR, EHF, EIF2AK2, ELAPOR2, ELK4, ELL2, ELOVL2, ELOVL5, ELOVL7, EME1, EML4, EMP2,
ENDOD1, ENPP1, EPCAM, EPHA3, EPHA6, EPHB2, EPM2AIP1, EPN2, ERGIC2, ERMP1, ESCO2, EXO1, EXTL2, F2RL1, F5, FAM111B, FAM151B, FAM169A, FANCG, FANCI, FAT1, FAXC, FBXL17, FBXL4, FBXO5,
FKBP5, FOXP1, FRYL, FSBP, FUBP1, FUCA2, FYRD1, G3BP2, GABRA5, GAGE12F, GAGE12G, GANAB, GBA1, GCLM, GCNT1, GCSH, GEMIN5, GGCT, GGPS1, GID8, GINS1, GLUL, GMCL1, GMPS, GNB4,
GOLGB1, GOLM2, GOPC, GPATCH11, GPHRA, GREB1, GRHL2, GRIN3A, GSR, GTF2A1, GXYLT1, HACD3, HAT1, HAUS3, HBS1L, HDAC2, HEATR5B, HEBP2, HELLS, HERC5, HGD, HIPK2, HJURP, HLTF, HMMR,
HNRNPU, HOMER2, HOOK2, HPRT1, HSF2, HSP90B1, HSPE1, HYAL2, HYOU1, IFT57, IGF1R, IL6R, ILF2, INPP4B, INSIG1, IPO7, IPO9, IQCB1, IQGAP2, IQGAP3, IRS1, IRS2, ISOC1, ITGA6, ITGB1,
ITPRID2, IVNS1ABP, JAG1, JPH1, KAT2B, KAT6A, KATNA1, KCND2, KCNMA1, KDELR2, KIAA1143, KIF11, KIF15, KIF20B, KIF22, KIF23, KIF24, KIFAP3, KLF11, KLF3, KLHL23, KLK2, KLK4, KLKB1, KNL1,
KNTC1, KPNA4, L3MBTL3, LAMA1, LAMC1, LATS1, LBR, LCLAT1, LDLR, LDLRAD3, LIFR, LIMCH1, LIN54, LIN7A, LMNB1, LMNB2, LNPEP, LNX1, LOX, LPAR3, LPGAT1, LPP, LRIG1, LRP8, LRRC58,
LRRC7, LRRCC1, LRRFIP2, LRRTM4, LTV1, MAF, MAFB, MAGEC1, MALT1, MANF, MAOA, MAP3K20, MAP3K4, MAPRE1, MARCKS, MASTL, MBOAT2, MCFD2, MCM4, MCM7, MCM8, MDN1, METAP2, MFHAS1, MGME1,
MGST1, MICAL1, MICAL2, MIS18BP1, MLH1, MMP1, MMS22L, MPC2, MPHOSPH9, MPV17L, MPZL1, MRE11, MSH6, MSI1, MSTO1, MTA3, MTARC1, MTCL2, MTR, NAA11, NAA25, NAMPT, NANP, NAP1L1, NCAPD3,
NEK4, NEMP1, NEO1, NETO2, NEXMIF, NFKBIA, NHLRC2, NIN, NIPSNAP2, NKTR, NKX3-1, NLGN1, NOP56, NOVA1, NREP, NRP1, NRXN3, NSD2, NSD3, NT5DC1, NT5DC3, NTNG2, NUCKS1, NUF2, NUP107,
NUP160, NUP210, NUP98, NUS1, NVL, NXPE3, OGG1, ONECUT2, OOSP1, OR5B12, ORC3, ORC5, OTULIN, OTULINL, OXA1L, OXSR1, PALLD, PALS2, PARP1, PARP2, PARP9, PARVA, PATL1, PBRM1, PCDH7,
PCDHB5, PCNA, PDCD4, PDCD6IP, PDE4DIP, PDE9A, PDHB, PDIA3, PDIA4, PDIA5, PDIA6, PDPK1, PDS5B, PDXDC1, PDZD4, PDZRN3, PEG10, PER1, PEX10, PEX2, PHC3, PHF10, PHIP, PHKB, PHLDB1,
PHTF2, PI4K2B, PIGM, PIP5K1A, PLCB1, PLPP1, PLPP6, PMEPA1, PMS1, PNKD, POC1A, POGK, POGZ, POLA1, POLA2, POLE2, POLK, POLR3F, PPFIBP1, PPM1A, PPP1R12B, PPP3CB, PRAC1, PRAG1, PRELID3B,
PRIM1, PRKAR2A, PRKCH, PRKCI, PRMT5, PRNP, PRPS2, PRRC1, PTBP2, PTGER4, PTGES3, PTGFR, PTGR2, PTPN9, PTPRJ, PTPRM, PUM1, PUM2, PUS7L, PXK, PYGO1, QKI, QTRT2, RAB27A, RAB33B,
RAB3B, RAB3IP, RAB4A, RABGAP1L, RAD18, RAD51C, RAD54L2, RAI14, RALGAPB, RALYL, RARS2, RASEF, RASSF3, RBM12, RBM12B, RBM24, RBMXL1, RBPJ, RC3H1, RCAN2, RCN1, RDH14, RELN, REV3L, REXO5,
RFWD3, RHOA, RHOBTB3, RHOU, RINT1, RMI2, RNF2, RORA, RPL22, RPN1, RPN2, RPRD1B, RPRD2, RRM2, RTKN2, RUMY2, RWDD1, RYBP, RYK, SACS, SASH1, SASS6, SATB2, SAXO6, SCCPDH,
SCD, SDC2, SEC22C, SEC23B, SEC24C, SEC63, SEL1L, SEMA3C, SERINC5, SETD2, SGO1, SH2D3A, SH3PXD2A, SH3PXD2B, SIMC1, SIPA1L2, SKA2, SLC15A2, SLC16A6, SLC1A3, SLC23A1, SLC25A37, SLC25A40, SLC26A2, SLC29A2,
SLC30A7, SLC35F5, SLC36A4, SLC41A1, SLC43A1, SLC45A3, SLC4A4, SLC4A7, SLK, SMC3, SMC4, SMCO4, SMG7, SMOC2, SMURF2, SNAI2, SNCG, SNX10, SNX9, SOAT1, SOCS2, SOCS4, SORBS2, SPATA13, SPIN4,
SPOCK1, SPTBN1, SRSF1, SRSF10, SRSF7, ST6GAL1, ST6GALNAC1, STARD3NL, STAT5B, STIL, STK39, STT3A, STT3B, STXBP5, STXBP5L, STYX, SUDS3, SUPT16H, SUZ12, SYNCRIP, SYNE2, SYT4, TAF1D, TAF9B, TARDBP,
TBC1D1, TBC1D5, TBL1X, TBL1XR1, TCAF1, TCAIM, TCERG1, TCP1, TCTN1, TENT4A, TEX2, TEX9, TFPI, TFRC, THADA, THAP12, THAP5, THEM4, THRB, THUMPD1, TIA1, TIPRL, TM4SF1, TMCO1, TMED5,
TMED7, TMEFF2, TMEM106C, TMEM230, TMEM33, TMEM69, TMEM97, TMOD2, TMPO, TMPRSS2, TMPRSS4, TMTC2, TMX4, TNFAIP8, TNFRSF19, TNKS, TOMM70, TOP2A, TOP2B, TOPBP1, TPR, TPX2, TRAM1, TRDMT1, TRIM36,
TRMT13, TRPM7, TRPM8, TRUB1, TSEN15, TSPYL4, TTC13, TTC17, TTC6, TTF2, TTK, TUBGCP5, TUT7, TXNDC16, UAP1, UBE2J1, UBE2T, UBXN4, UFL1, UGDH, UHRF1, UNG, USP1, USP37, USP43,
UTP23, UTP25, UTRN, UXT, VAMP2, VCX, VPS13A, WDHD1, WDR35, WDR6, WDR76, XAGE1A, XPO7, XPOT, XPR1, XRCC2, XRN2, ZBTB10, ZBTB11, ZBTB16, ZBTB24, ZBTB44, ZC3H6, ZC3HAV1, ZCCHC3,
ZDBF2, ZFAND1, ZHX1, ZIK1, ZMIZ1, ZNF138, ZNF292, ZNF367, ZNF385B, ZNF496, ZNF516, ZNF595, ZNF638, ZNF639, ZNF678, ZNF738, ZNF75D, ZNF835, ZNRF2, ZSCAN18

Down-regulated or lower (667):
CTSD ABR ADAM2 EGFL7 NOL3 SLC6A4 CERS4 CCDC159 PTPN13 KIAA1671 TMEM38B ASCC2 FXYD3 AFMID YIPF3 ERVMER34-1 PSMC4 UTY NARS1 GALC SPECC1 YIPF5 RANBP10 H2BC18 FLOT2
YAP1 AMOTL2 IFITM3 IQGAP1 TP53INP1 CA12 FCGBP GLG1 RPS10 H4C15 NBR1 COL9A2 MEST TADA2B CAPN1 FASN TNFRSF12A TBC1D22A PLA2G4F SPTBN2 MMP24OS PPP6R2 UBL5 SHC1 ITPR2
SLC25A29 HOXB5 H3-7 TIMM13 SLC6A6 TLE3 CNOT11 ABTB2 COX6B1 MPP3 DAPK3 COQ5 THAP7 ELOF1 SPINT2 CLIC1 USP9X CTSB UROD STEAP1B EFS TBKBP1 UNC45A MAPK13 CIRBP
PTK6 SFXN3 LRP12 PI4KA PXDN VPS41 TM7SF2 PEG3 DDIT3 ATF5 UBE2G2 COLQ POLDIP3 PDZD2 TCF25 IRF2BPL MBNL2 ZC3H12A ASRGL1 ARHGAP45 APOL2 GATAD2A NPTXR BTN2A2 DVL1
MNT GTPBP1 SELENOM JOSD2 FAM117B CLDN7 PLXNA3 TTC39A LLGL2 H2BC15 VAT1 PRMT2 FAM32A SH3GLB1 YWHAB BANK1 NIPAL3 ETFB ALDOC USP9Y DUSP8 PLPP2 TYK2 H2BC4 NACC2
DYRK1B NIPAL2 FGF13 SAT2 REPIN1 ACADVL ANKRD13A PLK2 ITPK1 CELSR1 USP54 PLXNB2 PRSS8 S100A10 SLC25A43 SPOUT1 MMP16 COQ8B ISYNA1 FLCN SBNO2 RPS19BP1 RAB3D TRPM2 LNX2
COL18A1 RPS26 ATP13A1 IRAK1 CCDC85C MIA3 JAKMIP1 PBXIP1 GNAQ DCTN2 UBA52 CRYBG1 H1-0 CUL4A C19orf25 GATD3 ABCA2 SYBU MYO15B DENND1C AURKAIP1 CLU AMDHD2 PRG2 H2AC25
CRACR2B DPYSL3 GPRIN2 CUX1 TRAPPC5 EID1 FBXO31 DUSP16 CHMP1A CHORDC1 ARRDC1 TAC4 NAPRT EPS8L2 EPHX1 OAZ1 NCOA7 PLK3 CKB CHDH BCAT2 DGCR6L HDHD5 RRP7A RDH11
WDR46 KRT8 NUP93 RPL6 SETD7 ABCA1 RPS9 SEPHS2 ZBTB43 CBX6 KANSL3 HLA-A SLC9D1 PTPRR PRUNE2 MRPL13 NOC2L FAM234B KREMEN1 LAMA4 MLXIP GASK1B REXO2 VARS1 MCCC2
DENND2D CLSTN1 FKBP4 AHCYL1 EPPK1 GSE1 ABAT COL26A1 TOM1 ADAMTS1 LAMA5 TXNRD2 SHKBP1 MYNN PEX16 SAMD11 SLC12A7 KLHDC3 QSOX1 GRTP1 KIAA0930 STX4 PNPLA6 LPAR6 RPL10A
SLC44A4 SACK1F CCNG2 DDB2 GNB1 CDC42BPB LRBA HOXB13 KDM4B ROCK1 AIDA MAGI3 PWWP2B PRRC2B PPM1L TASOR SRCIN1 TMEM45B NECTIN2 NUP188 RNF207 DYNC1H1 ADAM18 POLR3H PPP2R2A
SOWAHB FRAS1 ARVCF ZNF609 SKIC2 RPL13A TRIP12 MVD ERBB2 RAB17 MYRIP JARID2 LTBP4 TBC1D24 ARFRP1 GNPDA1 RIPK4 NUDT19 RHPN2 EGF GMIP H1-2 PRKD1 H3C7 H2AC6
APP NATD1 NUDT3 PARP8 RWDD2A RPLP2 PEX6 RBP5 REX1BD RPS18 ARG2 TMEM131L DGKZ CCND1 EIF3K SLC26A1 COL6A1 MYL6 SLC25A30 CXXC5 TMEM192 CTSF MID1IP1 ABCD1 HLA-C
PTPRF RPL31 HOXC13 PIK3IP1 PTK7 USP22 PKN1 NDUFA8 FBXO7 PRMT9 EEPD1 PPP2R1A MCM3AP PDXK CSNK1E CDH26 MCCC1 SCNN1A AQP3 ACLY NOSIP PDRG1 PLPPR2 CFDP1 ORAI2
PRKCSH RGL2 SQSTM1 RTL10 CDK8 PKP3 NDUFB4 TRIM26 MINDY1 KIAA0513 ATP8B1 H2BC12 TRMU ITGA5 DDC AP1B1 SYTL2 SOD1 MTHFR MAGEA12 TNRC6B ARHGAP10 CTNNA1 SEC14L2 DGLUCY
PURA HSD17B10 DSPP HPN ADAM9 HSD3B7 POFUT2 ZNF217 LRRC34 FOLH1 CNOT12 GPNMB PLXNB3 ADM2 SLFN5 UBXN6 SBF1 KLHDC4 CD2AP SLC22A23 IER2 ATP1B1 CDC42BPG STK11 PTPRS
ATP11A BOK PGPEP1 GRAMD4 TPD52L1 INTS1 ARL6IP4 GAMT MDK BRF1 PARP4 TMEM140 CNBD1 ABHD18 ITM2C BIN1 LONP1 PMS2 RHPN1 TRPS1 RPS27L ENPP5 PDGFB DHX16 CHMP1B
GRK1 HOOK2 DDX49 GPX8 MCMDC2 MRPL54 DNPEP TIMP2 TOX4 MTCH1 GPER1 ARAP1 PANK4 SELENOO PROM2 SEMA6A LSM4 MXRA8 GDF15 RABEP2 ANO7 CRB3 SNRNP200 RIC8A STX3
EME2 GUCY1A1 MYLK BAG2 TRABD UQCR11 CASTOR2 SUSD5 EIF3B H2BC21 ERBB3 OR2B6 COLEC12 GCAT H2BC5 RNASEH1 EXPH5 BCR SDC4 AGRN NR6A1 YPEL2 FAM111A GOLGA8B HOXC12
DDAH2 SLC39A8 ZNF783 APOBEC3F ACADS LMNA LTBP3 COX5B DPEP3 MICALL1 SWAP70 CSRP1 NCDN GNB2 CSMD1 PLIN3 NFKB1 PSD4 MPG FKBP8 MLLT3 LRATD2 BSDC1 FBXW5 ZNHIT2
NEBL SNN CUL7 HIP1R TMEM144 COX4I1 ZDHHC8 LLGL1 LDHB IL1RN STAP2 SEPTIN11 MRTFA MRPS18B ABCG1 TOLLIP NECTIN4 ASPHD1 ERC2 RORC ST3GAL1 RPL19 LIMK2 UFM1 UPF1
PIEZO1 NINL RPS16 BMPR2 NLRP2 TMC4 CALD1 SLC12A6 BICDL2 NWD1 OSBPL2 AP2A1 CUL4B AJM1 NOTCH3 TRIM28 PLCB4 MKNK2 POLR1D DNAAF3 TLE1 GRB10 HECTD3 ATXN1 ZFAND3
HLA-B ACKR3 HSP90AB1 HMGCS2 MICALL2 INPP5J PIK3R3 TP53INP2 GTPBP2 CYSTM1 H2BC11 COPE PLEKHH1 C1QTNF6 COL6A2 PFKL MATN2 CALCOCO1 SLC7A5 SECTM1 RNF213 TOX3 CDPF1 WNK2 PITPNM1
AGPAT1 MLPH JUND MAPKAPK3 NIPSNAP3A RBM42 GALNT10 RTL6 SUPT5H RPS19 SOX9 SERPINB6 SCARF2 HDAC10 RDX IGF2R AARS2 NPNT UBE2E1 EIF4G2 SLC39A7 RPS3A DGKH DNAJC5 ACP2
DIP2A METRN HSD17B12 LASP1 SLC44A2 RNF6 DHRS2 TSC22D3 ADGRE5 ELF3 TAPBP MYH9 CPEB4 ADD3 GSTK1 KIF5B RAB26 MAP2K3 COASY ADRA2A AFF1 SERINC3 MAP1B ID1 H2AJ
SELENBP1 PARP10 NPDC1 MRPS34 CLDN4 SIDT2 IRF7 FADS2 APOL3 TNS2 CLCN3 NBPF1 MIURF TANC1 CERK PES1 MARVELD1 LMO4 KEAP1 VRK3 SGPP1 AK3 PRKAA1 ORAI3 GUCY1B1
SLC26A11 TLE5 MAP2K2 AP1S1 VASP LONRF2 FLNB DOP1B FBXL16 TSPO PLEC TSPAN15 NIBAN2 RPH3AL PRRT1B LITAF ATP2B1
